CPC009 A549 6H-BRD-K26304855-10.0
Homo sapiens, Enrichr library LINCS L1000 Chem Pert

Set type: genes differentially expressed after treatment with a drug or compound
Resource: https://clue.io/

Up-regulated or higher (106):
HUNK ASS1 ITGA2B AP1S1 APAF1 CPSF7 ZNF821 P2RY2 NRTN DKFZP434A062 LHCGR PLXNB2 IFNW1 IGHM SHTN1 PHC1 C2CD2L NUDT21 TGFB2 BNIP3 NEU2 FGFR3 PACC1 DECR2 PPP1R7
IGFALS KRT13 IL22RA1 ZBTB24 CEP72 TGM3 ATOSB NR0B2 CNOT3 IFNA14 TCF12 PRPH DTX2 PPFIBP2 TM4SF1 DPT EHBP1 TAFAZZIN DEFB1 NR4A3 NRXN2 PARD3 ATXN10 WASHC3 AAGAB
PRKCI WFDC8 CCDC91 CARMIL1 IDS ADSS2 NPHS1 CDKL3 DTNA TG KCTD7 ZNF329 NRSN2 NR0B1 HAVCR1 LOXL2 PPFIA1 UTP14A RADX CDH6 SYNRG ASRGL1 LHFPL6 TRPM3 BCKDHB
PPIA TCF3 BCAR3 ACOX1 OPRPN NPHP4 KCNMA1 IFI44L ITPR1 PTMA XK KCNAB1 KRT12 KLK13 F3 NRF1 AGER NOX1 ATXN2L HIC2 HTR5A MLN KATNA1 FBXL8 ITSN1
CXCR5 MAP4K1 KIF18B FGF14 APOE CNOT8

Down-regulated or lower (187):
AAK1, ABCA1, ABCD2, ABCF1, ABLIM1, ADAM11, ADH5, ADH7, AGK, AGRP, AK2, AMACR, AMDHD2, AMIGO2, ANGPTL2, ANKRD10, ANO1, ANO2, ANXA5, AOAH, APEH, APOB, AQP1, AQP4, AQP8,
ARHGAP25, ARHGAP44, ARID3B, ARL4D, ARPC2, ASGR1, ASGR2, ASMT, ATF4, ATG12, ATP2C1, ATP8A1, ATRX, AUH, B3GALT1, BABAM2, BHLHE40, BMP6, BNC2, BTC, BTG3, C3, CACNA1I, CALM1, CALU,
CAMK1G, CASKIN2, CASP10, CASP3, CASP6, CCN2, CCND3, CCNL1, CCNT2, CCR9, CD180, CD33, CD63, CD84, CD86, CD8A, CDC14B, CDHR1, CENPC, CENPI, CFLAR, CGGBP1, CHD3, CHI3L1, CHIC2,
CLN3, CLXN, CNTN5, COL9A2, COPS7A, CRB1, CREBBP, CSN3, CTF1, CTRL, CYB561, CYBB, CYLD, CYP27B1, CYP4A11, DAP, DAXX, DDR1, DDX19A, DEPDC5, DIRAS3, DMAC2L, DNAJA3, DNALI1, DNM1,
DNTTIP2, DOC2B, DOK5, DPYSL3, DSP, EED, EGFR, ELAC1, ELK4, EML3, ENPP1, ERAP1, ERLIN1, ESR1, ESRRA, ESS2, FDFT1, FKBP4, FLOT1, FTCD, FUBP1, GHITM, GJB1, GNG11, GOLGA7,
GPAA1, GRB10, GUCA1A, HAND2, HDGFL3, HEG1, HFE, HIKESHI, HROB, HSD17B11, HSF1, ICAM1, IDH2, JADE2, JMJD6, KHDC4, KIF14, KLF9, KLHL21, KXD1, LINC00597, LIPA, LMF2, MAP2K5, METRN,
MMP1, MNAT1, MROH7, NNT, NPC1, NR1I2, NUP62, OXA1L, PCM1, PHGDH, PIK3R4, PLP1, PLSCR3, PLSCR4, PPAT, PSMA7, PSMD2, PSME2, PTK2B, PYCR1, RAC2, RFC2, RHOV, RXYLT1, SFN,
SGF29, SH3BP5, SKIC2, SLC19A4P, SLC25A14, SOX11, STAT3, STAT5B, TMCO1, USP14, WASHC5, ZNF586
